Organism: Mus musculus
Source: Enrichr library TF Perturbations Followed by Expression
Set type: genes differentially expressed after knockdown, knockout, mutation or overexpression of the named gene
Resource: http://www.ncbi.nlm.nih.gov/geo/

Up-regulated or higher (180):
Acbd7, Adamts9, Aldh1a2, Anpep, Apln, Apoa1, Arg1, Arg2, Bard1, Bcl11a, Bcl11b, Bdh1, Bmp4, Bmp7, Bmper, Brinp1, C1ql1, Cacna1g, Calca, Calml4, Capn6, Cbln1, Cckar, Cdk18, Cdo1,
Cldn9, Clstn2, Cpa2, Cth, Cxcl12, Ddn, Dgkk, Dlk1, Dnmt3l, Dppa4, Dsp, Dusp5, E2f8, Egr2, Elfn1, En1, Hlf, Ephb3, F2rl1, Fam167a, Fbxo15, Fev, Fgf18, Fgf3, Flrt1,
Fndc9, Foxa2, Foxc2, Foxg1, Fzd9, Gclm, Gfod1, Gli1, Gna14, Gpr160, Gpr171, Gprc5c, Grhl3, Hck, Hoxb1, Hpgd, Hprt1, Htr3a, Igfbp3, Igfbp5, Ihh, Islr, Kcne3, Kcnk16, Krt19,
Krt7, Krtap17-1, L1td1, Lag3, Large2, Ldb2, Lfng, Lgals2, Lgals9, Lmo1, Lmx1a, Lrrn4, Lrrc4, Maf, Magel2, Mbnl3, Mettl4, Mkx, Mpped1, MT2A, Myh14, Mylip, Myt1l, N4bp3, Nefh,
NEPNP, Nipal2, Nkx6-1, Myc, Nptx1, Nptx2, Nr5a1, Nupr1, Olfml1, Olfml3, Pak3, Pamr1, Pappa, Pappa2, Pcdhgc4, Pcolce2, Pcp4, Pepf, Phlda2, Pof1b, Polr1b, Rbp4, Pou5f1, Ppfibp2, Prelp,
Rax, Prrx1, Rab37, Rassf10, Rflna, Rimkla, Rassf4, Ror2, Rxrg, Scn11a, Scn5a, Sdc4, Sez6l, Sp5, Sgk1, Shb, Slc16a6, Slc1a3, Slc28a2, Slc4a5, Slc6a13, Slit3, Sned1, Snhg4, Srgn,
Stard6, Stard8, Stra6, Tal2, Tbx6, Tcea3, Tcf15, Tenm4, Tfap2c, Thy1, Timp3, Tiparp, Tle2, Tle6, Tmcc3, Tmem132c, Tmem38b, Tmprss5, Lcp1, Tsen15, Tst, Ttr, Tunar, Vrtn, Wif1,
Wnt1, Wnt5b, Wnt8a, Zfp42, Zscan10

Down-regulated or lower (305):
A2m, Aard, Dcc, Abcd2, Abcg5, Acot1, Actc1, Adamts4, Adcyap1, Adgrg6, Adgrv1, Agtr1a, Apod, Arx, Asb4, Atg10, Baiap3, Barhl2, Bhlhe22, Cadps2, Capn3, Cpb1, Cartpt, Cav1, Ccdc81,
Ccno, Cdh7, Cdh8, Cdk5r2, Celf6, Chgb, Clec2d, Cltrn, Clybl, Cnmd, Cnpy1, Col1a2, Col25a1, Col2a1, Col3a1, Col4a6, Col9a1, Cp, Crnde, Crx, Csdc2, Ctnna2, Cyp26b1, Dach1, Dapk2,
Dbh, Dbx1, Deup1, Dlx2, Dmrt1, Dmrta1, Dmrta2, Dner, Dusp26, Dusp4, Dusp6, Dynlrb2, Ebf1, Efna2, Egr1, Elavl3, Emx2, En2, Eno2, Entrep1, Epha10, Epha3, Epha5, Epha7, Etv1,
Fabp7, Fam163a, Fam171b, Fam181b, FAM183BP, Fat4, Fbxo16, Fezf1, Fgd5, Fibcd1, Flrt2, Fmn2, Foxn4, Frem2, Fst, Fstl5, Galnt18, Gbp6, Gbx2, Gdpd2, Glra1, Gng3, Gng8, Gpr162, Greb1l,
Grem2, Gria1, Grm2, Grm4, Gstt1, Gsx1, Hoxa2, Hs3st3a1, Ildr2, Ina, Insl6, Insm1, Irs4, Irx3, Irx5, Irx6, Isl1, Itgb8, Itih3, Itm2a, Jak2, Jakmip3, Kcnc2, Kcne5, Kcnh1,
Kctd12, Khdrbs2, Kif21a, Klhl1, Klhl35, Klhl4, Lhfpl6, Lhx2, Lhx9, Lin7a, Lmo3, Loxl1, Lpo, Lratd1, Lrp4, Lrrc23, Lrrc36, Lrrn3, Mab21l1, Mab21l2, Map6, Ebf3, Me3, Megf10, Meis1,
Meis2, Mfsd2a, Mogat2, Moxd1, Mycbpap, Mycl, Myh3, Mylpf, Myo16, Nalcn, Nap1l5, Nbea, Nckap5, Ndnf, Ndst3, Necab2, Nectin3, Nefl, Nefm, Neurod1, Neurod4, Neurog1, Nhlh1, Nkx2-2, Npr2,
Nr2e1, Nr2f1, Nr2f2, Nrbp2, Nrcam, Nrn1, Nts, Nxf3, Odad4, Olig1, Olig2, Onecut1, Otx1, Pacrg, Pax3, Pax6, Pcdh17, Pcdh7, Pcdh8, Pcp4l1, Pde2a, Pdk4, Pdzrn4, Peg10, Pgbd5,
Pgm5, Phox2b, Pla2g2f, Plce1, Plch1, Pou3f2, Pou3f4, Pou4f1, Ppm1e, Ppp1r17, Prdm8, Prima1, Prmt8, Pros1, Prss23, Ptchd4, Ptf1a, Ptgir, Ptprz1, Pmp22, Rab42, Rdm1, Resp18, Rftn2, Rgmb,
Rgs2, Rnasel, Rprm, Rsph9, Rspo2, Rspo3, Runx1t1, Sall3, Septin4, Septin6, Sfrp2, Sgpp2, Shh, Shisa3, Shox2, Six3, Skida1, Slc17a6, Slc25a18, Slc6a18, Slco4a1, Slitrk6, Smoc1, Smpdl3a, Snap25,
Snhg11, SOX2-OT, Sox21, Sp8, Spag6, Sparcl1, Srgap3, Sst, St18, St8sia4, Stat4, Stk33, Stmn4, Susd5, Tacr3, Tagln3, Tal1, Tbc1d30, Tceal3, Tfap2b, Tfap2d, Tfap2e, Tgfbi, Tgm2, Th,
Thsd7a, Tlcd2, Tlx1, Tmem163, Tmem47, Tmtc2, Tnfrsf13c, Tox, Tox3, Tph1, Tppp3, Trim2, Trpv2, Txlnb, Ube2l6, Ube2u, Uncx, Vegfc, Vgll3, Vit, Vstm2a, Wfdc1, Wnt3, Wnt7b, Zbtb18,
Zfhx4, Zic1, Zic3, Zic4, Zmynd10

Gene list: DMRTA2 OE MOUSE GSE25179 CREEDSID GENE 2204
Study: GSE25179
